# CXCL3

Organism: Homo sapiens
Source: Harmonizome dataset CM4AI KOLF21J CRISPRi Gene Perturbation Atlas
Set type: gene perturbation
Association: gene-gene perturbation associations by differential expression of gene A following perturbation of gene B
Measurement: gene expression by RNA-seq

chemokine (C-X-C motif) ligand 3. This antimicrobial gene encodes a member of the CXC subfamily of chemokines. The encoded protein is a secreted growth factor that signals through the G-protein coupled receptor, CXC receptor 2. This protein plays a role in inflammation and as a chemoattractant for neutrophils. [provided by RefSeq, Sep 2014] (NCBI Entrez Gene Database, 2921)

Increased expression (265):
SLC6A1, CLEC19A, MUC5B, MTTP, SLC22A13, BMP8B, HSD3B7, SIGLEC9, ASB18, ASPG, ADAD2, SPINT3, CCNB3, UPB1, HES4, SLC5A9, FGD2, ACTG2, SCN2B, TRIM36, NANOS3, TMEM176B, ATE1, CD160, UGT1A8,
SLC35G5, PECAM1, ARSA, MRC1, GALR2, CPLX4, RAC2, HMX3, C2orf78, AIPL1, FAM181B, ITIH6, THEMIS, NMUR1, SPINK14, HIPK4, S100A5, TRIM77, ARHGEF15, HAS1, GUCY2D, C1orf141, MS4A15, RGPD3, KHDC3L,
KYNU, SHH, SHE, CFAP53, PDE6C, OR56B2, NIBAN3, ANGPTL8, GNGT2, PTH1R, OTOF, LOC114841035, PNLIPRP3, MGAM, CXCL13, TMPRSS7, TMPRSS4, SMIM36, LOC122539214, GUCY1A1, SPEGNB, EXOC1L, C2orf92, SEPTIN12, PRR23E,
H2BC3, ERFE, DYNLT4, JAML, KASH5, TCIM, ABCA9, GATA3, UROC1, C10orf67, FAM178B, CATSPER1, CBLN2, MAGEB1, LOC390937, P2RY6, P2RY8, LDHD, CD274, OR2A14, STXBP1, PRRT4, PARVG, SLC22A8, UGT2A1,
LTB, IL16, LGSN, SHC4, CP, UTS2, CDKN2A, LECT2, MYBPHL, ABCA13, CYP2A6, LCN2, FAM163A, SULT2A1, APOC2, CD248, APBB1IP, CCDC184, VWA3B, BCO1, ISL2, ANKRD61, HHLA2, C9orf57, ECM1,
LYL1, PRSS53, SCGB1A1, DCAF12L2, NPPA, CCL24, GABRB1, LCNL1, AQP8, RGCC, GRIN3B, HMGB4, SLC25A31, KCNA5, ESPNL, ADCY4, LRRN4, DRC7, MACROD2, CCDC175, GCNT3, RAD9B, DPH1, HSD11B1, PDZRN4,
LRRK2, FBXO47, PCDHA13, ZNF843, MUC7, TSPAN16, CRYBA4, RBM24, SCNN1D, LHX2, SLC36A4, EPO, KCNH3, ZFP57, NFE2, ZBED6, IRX4, LYPLA1, C17orf100, GGN, ANPEP, TCN1, XCR1, SLC34A1, PPP1R3G,
ZNF804B, TMPRSS13, CYP3A43, TGM1, ZC2HC1B, SLX1B, NWD2, ZNF534, POTEE, FGF7, POTEI, SNAI1, PCDHGA11, SLC7A4, HRG, TMEM86A, PLA2G10, APOL6, CLPSL1, FXYD4, FGF4, SLC16A2, MAGED1, C15orf40, BSDC1,
NAB2, KCP, ZC3H11A, ELMOD1, ADORA2B, ZNG1F, GJA5, RAVER1, PCDHB13, IFNGR2, TTYH1, RAB9B, NSDHL, ATP6V1G1, ABCB4, EEF1A1, CMTM2, OPRK1, SLC16A6, HCST, UQCRFS1, RYR1, PDGFRB, ZNF543, VPS53,
ANKRD37, RAB11B, MICA, CCDC200, CASTOR2, SYNGAP1, NKAP, CBR1, YKT6, H4C16, NPR2, EIF5A, ERBIN, CYP7B1, PI4K2B, RFWD3, ALKAL2, GUSB, BBX, SLC7A8, PJA1, RUBCNL, CATSPER2, CFLAR, COLEC11,
IGSF5, IRAK1BP1, SSX2IP, MPI, RRS1, BRIP1, MTA1, CMKLR2, SFT2D3, RPGR, SMIM26, CLVS1, SELENON, DIPK1B, NPTN

Decreased expression (103):
- MAP3K4-AS1 (MAP3K4 antisense RNA 1)
- CA9 (carbonic anhydrase 9)
- ARRDC2 (arrestin domain containing 2)
- TTLL2 (tubulin tyrosine ligase like 2)
- ATP8B4 (ATPase phospholipid transporting 8B4 (putative))
- GMNC (geminin coiled-coil domain containing)
- HEPHL1 (hephaestin like 1)
- GRM2 (glutamate metabotropic receptor 2)
- C16orf54 (chromosome 16 open reading frame 54)
- GSTM2 (glutathione S-transferase mu 2)
- TRAF3IP3 (TRAF3 interacting protein 3)
- TRPM2 (transient receptor potential cation channel subfamily M member 2)
- SLC5A11 (solute carrier family 5 member 11)
- TGFB3 (transforming growth factor beta 3)
- PNMA2 (PNMA family member 2)
- PIERCE2 (piercer of microtubule wall 2)
- POU2F1 (POU class 2 homeobox 1)
- BEST2 (bestrophin 2)
- CNTFR (ciliary neurotrophic factor receptor)
- CCR9 (C-C motif chemokine receptor 9)
- MC1R (melanocortin 1 receptor)
- TMEM234 (transmembrane protein 234)
- FAM43A (family with sequence similarity 43 member A)
- SYCP1 (synaptonemal complex protein 1)
- GCLC (glutamate-cysteine ligase catalytic subunit)
- CTRL (chymotrypsin like)
- PRSS50 (serine protease 50)
- PIDD1 (p53-induced death domain protein 1)
- TPTE2 (transmembrane phosphoinositide 3-phosphatase and tensin homolog 2)
- PAMR1 (peptidase domain containing associated with muscle regeneration 1)
- MROH8 (maestro heat like repeat family member 8)
- ANKS4B (ankyrin repeat and sterile alpha motif domain containing 4B)
- PLA2G2C (phospholipase A2 group IIC)
- MOG (myelin oligodendrocyte glycoprotein)
- MAOB (monoamine oxidase B)
- GADD45B (growth arrest and DNA damage inducible beta)
- CPEB2 (cytoplasmic polyadenylation element binding protein 2)
- SIGLEC15 (sialic acid binding Ig like lectin 15)
- NOX4 (NADPH oxidase 4)
- MRPL4 (mitochondrial ribosomal protein L4)
- MRPL23 (mitochondrial ribosomal protein L23)
- PSMD4 (proteasome 26S subunit ubiquitin receptor, non-ATPase 4)
- CXCL3 (C-X-C motif chemokine ligand 3)
- COL5A3 (collagen type V alpha 3 chain)
- TRIP4 (thyroid hormone receptor interactor 4)
- UFM1 (ubiquitin fold modifier 1)
- PKMYT1 (protein kinase, membrane associated tyrosine/threonine 1)
- GPA33 (glycoprotein A33)
- CACHD1 (cache domain containing 1)
- HEY2 (hes related family bHLH transcription factor with YRPW motif 2)
- MYB (MYB proto-oncogene, transcription factor)
- WDR53 (WD repeat domain 53)
- CHP2 (calcineurin like EF-hand protein 2)
- TMEM79 (transmembrane protein 79)
- DRC10 (dynein regulatory complex subunit 10)
- CCL28 (C-C motif chemokine ligand 28)
- UBN1 (ubinuclein 1)
- TMED7 (transmembrane p24 trafficking protein 7)
- ZNF615 (zinc finger protein 615)
- SLIT3 (slit guidance ligand 3)
- VGLL3 (vestigial like family member 3)
- AP2M1 (adaptor related protein complex 2 subunit mu 1)
- CHAF1A (chromatin assembly factor 1 subunit A)
- RAB35 (RAB35, member RAS oncogene family)
- ETFRF1 (electron transfer flavoprotein regulatory factor 1)
- ODAD3 (outer dynein arm docking complex subunit 3)
- IGLON5 (IgLON family member 5)
- SEZ6L2 (seizure related 6 homolog like 2)
- STARD7 (StAR related lipid transfer domain containing 7)
- SH3BGRL3 (SH3 domain binding glutamate rich protein like 3)
- H2BC21 (H2B clustered histone 21)
- SNRK (SNF related kinase)
- ESCO2 (establishment of sister chromatid cohesion N-acetyltransferase 2)
- ZBTB2 (zinc finger and BTB domain containing 2)
- LMTK2 (lemur tail kinase 2)
- ZNF774 (zinc finger protein 774)
- HMOX2 (heme oxygenase 2)
- PANK1 (pantothenate kinase 1)
- CDC42BPG (CDC42 binding protein kinase gamma)
- SARM1 (sterile alpha and TIR motif containing 1)
- PDCD5 (programmed cell death 5)
- ABI1 (abl interactor 1)
- NID2 (nidogen 2)
- HIF1A (hypoxia inducible factor 1 subunit alpha)
- MATN1 (matrilin 1)
- RLIM (ring finger protein, LIM domain interacting)
- LRRC14 (leucine rich repeat containing 14)
- RUSC2 (RUN and SH3 domain containing 2)
- NHEJ1 (non-homologous end joining factor 1)
- FAM168B (family with sequence similarity 168 member B)
- HNRNPDL (heterogeneous nuclear ribonucleoprotein D like)
- VTI1A (vesicle transport through interaction with t-SNAREs 1A)
- MAN2A1 (mannosidase alpha class 2A member 1)
- C2CD3 (C2 domain containing 3 centriole elongation regulator)
- AHR (aryl hydrocarbon receptor)
- PLXNB1 (plexin B1)
- PDXK (pyridoxal kinase)
- INIP (INTS3 and NABP interacting protein)
- ECT2 (epithelial cell transforming 2)
- ESRP1 (epithelial splicing regulatory protein 1)
- ASPSCR1 (ASPSCR1 tether for SLC2A4, UBX domain containing)
- IL17RD (interleukin 17 receptor D)
- NMI (N-myc and STAT interactor)
